Gene list: Human CD4+Tlyphocytes 52 years vs 81 years GSE62373 aging:183
Species: Homo sapiens
Database: Enrichr library Aging Perturbations from GEO
Study: GSE62373
Set type: genes differentially expressed between older and younger samples
Resource: http://www.ncbi.nlm.nih.gov/geo/

Up-regulated or higher (235):
ADAMTSL3, ADTRP, ALPP, APCDD1L-DT, AQP9, ASGR1, ATG16L2, ATP10D, ATP5F1EP2, ATP5MK, BASP1, BEX5, BLOC1S1, C18orf32, C4orf33, C5AR1, CBR3, CCL3, CCL3L1, CCL3L3, CD14, CD163, CD55, CDA, CDK5RAP3,
CEBPD, CELSR3, CEMIP2, CERS5, CFD, CHLSN, CHN1, CHST13, CLEC4D, CMTM8, COX7C, CPQ, CRISPLD2, CSMD2, CSNK2B, CST3, CTSF, CYBB, CYP1B1, D2HGDH, DBH, DDIT3, DHX32, DPYSL4, DSC1,
DYNC2H1, ECHDC3, EDAR, EEF1A1, EGR2, EML3, ENOSF1, EPOR, ERAP2, FBXO40, FCGBP, FCGRT, FCN1, FEZ2, FHIT, FOSB, FTH1P3, G0S2, GABARAPL1, GABRR2, GAL3ST1, GCA, GGCX, GINS1, GLUD1,
GRINA, GSTM1, GSTM2, GSTM3, GSTT1, GZMM, H2AC18, H2AC20, H2BC18, H2BC21, H2BC3, H2BC4, H2BC6, H2BC7, H2BC8, H4C1, H4C12, H4C2, H4C3, H4C5, H4C8, HLA-DRB1, HLA-DRB3, HLA-G, HNRNPA1P33,
IFITM2, IFITM3, IGFLR1, IL13RA1, IL18, IL20RB, INPP5E, IQGAP1, IRAK3, KISS1R, KRT1, KRT2, KRT73, KYNU, LAIR2, LARP1, LGALS2, LILRA3, LOC100506682, LOC101928370, LOC554174, LOC613037, LOC729603, LRP1, LRP3,
LTB4R, LY96, MAP3K7CL, MARCO, MCOLN2, MIAT, MMP9, MOGS, MRPL48, MS4A6A, MT2A, MXD1, MYL6, N4BP2, NCF1C, NCF2, NDUFA1, NDUFS5, NGFR, NINJ2, NME4, NMRAL1, NPC2, PADI4, PARVG,
PCDHB19P, PGAP6, PGGHG, PI4KAP1, PIK3IP1, PLD6, PNMA2, PNMA3, POR, PPT1, PRPF3, PSTPIP2, PTGS2, RAB38, RBIS, RING1, RNASE6, RNF133, RNF144B, RNU11, RPL14, RPL30, RPL36AL, RPL38, RPPH1,
RPS12, RPS25, RPS26, RPS26P11, RPS9, S100A10, S100A12, S100A6, S100A8, S100P, SAG, SCARNA9, SENP2, SH3TC1, SIGLEC16, SIN3B, SLC25A29, SLC49A4, SLIRP, SMAP2, SMC1A, SMN2, SNHG5, SNORA70, SNORD13,
SNORD14A, SNORD31, SNORD33, SNORD73A, SPSB2, SQSTM1, TAS2R50, TBX21, TERC, THNSL2, TLR8, TMEM63B, TNFAIP2, TOMM7, TOP1MT, TRABD, TRIB3, TRIM8, TSHZ2, TTC7A, TYMP, TYROBP, TYW2, USP49, VASP,
VCX3B, VNN2, WASHC1, WDR74, WIPI1, YBX3, ZNF101, ZNF428, ZNF486, ZNF558

Down-regulated or lower (365):
AAK1, ABCB1, ABHD15, ACTN4, ADA, ADAM23, ADGRG1, ADRB2, AGO2, AKAP10, AKR1C3, ANKRD36B, APPL1, ARAP2, ARHGAP9, ARHGEF15, ARHGEF40, ARID4B, ARSA, ASF1A, ATP1B2, AUTS2, BAG3, BBS1, BCLAF1,
BEND7, BIRC3, BNIP3, BTG3, C1GALT1, C21orf91, C22orf23, CALHM1, CAMK1G, CAMK2G, CAMTA1, CASD1, CAVIN4, CBX5, CCDC140, CCDC174, CCDC186, CCDC69, CCL5, CCR10, CCR4, CCT3, CCZ1B, CD226, CD3G,
CDC5L, CDK11A, CDK5R1, CDK6, CDKN2AIP, CELSR1, CENPK, CERK, CGAS, CHST7, CITED2, CLEC12A, CLECL1, CLIC3, CLSTN2, CNOT9, COG4, COL20A1, COMMD2, CREBBP, CRISP2, CSNK1G2, CTSW, CWC25, CXorf38,
CXXC5, CYP4V2, DCST1, DDX17, DDX3Y, DEFA1, DEFA3, DEFB123, DIPK1A, DMAC1, DNAJB14, DNAJC15, DPY19L1, DR1, DVL2, DYNLRB2, DZANK1, ECH1, EIF1AY, EIF2AK2, EIF4A3, EIPR1, ELOVL4, ENTPD4, EPHA4,
EPSTI1, ERGIC2, ERMP1, FBXL12, FBXW5, FCRL3, FEV, FGFBP2, FGFR1OP2, FHL3, FMO2, FNTA, FRMPD3, FSIP1, G3BP1, GADD45A, GALNT4, GBA1LP, GBP4, GDPD5, GK2, GMCL1, GNA15, GNAI3, GNL3L,
GNLY, GOLT1B, GORASP2, GPAT4, GPKOW, GPR65, GVINP1, GYG1, GZMA, GZMB, GZMH, GZMK, HELZ2, HES4, HLA-C, HLA-DQB1, HNRNPR, HOXA7, HS3ST3A1, IDO2, IFI44, IFI44L, IFIT2, IFNA8, IFT74,
IGF2BP1, IKZF3, IL18RAP, IPO8, IRAK1BP1, IRAK2, IRF2BP1, IRX6, ITM2A, KDSR, KIZ, KLRG1, KRT23, KYAT1, LBP, LGALS12, LMNA, LMO4, LOC338620, LOC401052, LRFN3, LRP10, LRRC41, LRRC56, LRRN3,
LTF, LUZP1, LXN, LYAR, M6PR, MAP3K14, MAU2, MBNL3, MBP, MCMBP, MDFIC, MED21, MED25, MKNK2, MOB1A, MRPL14, MRPL16, MRPL17, MRPL54, MUCL3, MX1, MXRA5, MYC, NAT14, NBL1,
NBPF9, NDFIP1, NECTIN3, NEU4, NFE2L2, NFS1, NIPSNAP1, NKG7, NMRK1, NR2C2, NRIP3, NSG1, NSG2, NT5E, NUDT17, NUP58, NXPE3, OAZ3, OR2W3, OR51V1, OR52B6, OR52D1, OSBPL8, P2RY10, PADI1,
PASK, PCMT1, PCMTD1, PDCD4, PDE4D, PDXK, PELO, PER3, PHACTR1, PHACTR2, PHLDA1, PHLDB1, PI16, PINK1, PITPNA, PITPNM2, PLA2G10, PLCH2, PLEKHN1, PLGRKT, PLK3, PMF1, PNP, POMC, POU5F2,
PPA1, PPP2R5E, PROK2, PRR15L, PRR16, PSORS1C1, PTGDS, PTGER2, PTPRC, PXN, RAB11FIP3, RAB22A, RAB29, RAB6B, RBAK, RBM12B, RGS14, RHOH, RNF113A, RNF166, ROM1, RPAP2, RPS4Y1, RPS4Y2, RRAS2,
RWDD2B, S100A1, S1PR5, SBDSP1, SCGB3A1, SEC11C, SEPHS2, SFSWAP, SFXN1, SH3GL1, SHPK, SIPA1L3, SIRAL2, SLC10A3, SLC25A36, SLC7A6OS, SLFN5, SMAD7, SMG8, SNORD101, SNRPD3, SNX32, SOCS2, SOX8, SP100,
SP4, SPATA13, SPATS2L, SPIN1, SPTAN1, SPTBN1, SPTY2D1, SSH1, STOM, STRIP1, STS, SWT1, TARP, TBC1D10A, TCEAL2, TEDDM1, TFE3, TGFBRAP1, THEMIS, THOC2, TIAM1, TIMM10, TIPE1, TMEM163, TMEM207,
TMEM225, TMEM273, TNFRSF9, TOB1, TPM4, TRIM16L, TRIM52, TRIO, TSPAN18, TSPAN5, TXNDC11, U2SURP, UBE2F, UBE2H, UBN2, UGCG, UGGT1, UHMK1, USP10, USP36, UST, UTP23, VPS37D, VPS4B, VRK3,
WASH7P, WASHC2A, WDR86, WHAMM, XYLT1, YME1L1, ZBTB10, ZMIZ1, ZNF135, ZNF532, ZNF683, ZNF699, ZNF770, ZRANB1, ZSCAN18
